Organism: Homo sapiens
Source: Enrichr library LINCS L1000 Chem Pert
Set type: genes differentially expressed after treatment with a drug or compound
Resource: https://clue.io/

Up-regulated or higher (118):
- CPD (carboxypeptidase D)
- LGI1 (leucine rich glioma inactivated 1)
- CBLL1 (Cbl proto-oncogene like 1)
- DCAF11 (DDB1 and CUL4 associated factor 11)
- SIGLEC7 (sialic acid binding Ig like lectin 7)
- DYNC1LI2 (dynein cytoplasmic 1 light intermediate chain 2)
- PLS1 (plastin 1)
- RNH1 (ribonuclease/angiogenin inhibitor 1)
- COLGALT2 (collagen beta(1-O)galactosyltransferase 2)
- RNF34 (ring finger protein 34)
- DMWD (DM1 locus, WD repeat containing)
- ASB4 (ankyrin repeat and SOCS box containing 4)
- PLCE1 (phospholipase C epsilon 1)
- PKP3 (plakophilin 3)
- GTF2H3 (general transcription factor IIH subunit 3)
- COLQ (collagen like tail subunit of asymmetric acetylcholinesterase)
- MTMR2 (myotubularin related protein 2)
- FBXL12 (F-box and leucine rich repeat protein 12)
- HNRNPA3 (heterogeneous nuclear ribonucleoprotein A3)
- PROM1 (prominin 1)
- BRAP (BRCA1 associated protein)
- CCKBR (cholecystokinin B receptor)
- APEH (acylaminoacyl-peptide hydrolase)
- BMAL1 (basic helix-loop-helix ARNT like 1)
- MTMR1 (myotubularin related protein 1)
- HTR3A (5-hydroxytryptamine receptor 3A)
- HSPA1L (heat shock protein family A (Hsp70) member 1 like)
- EDNRA (endothelin receptor type A)
- LMO4 (LIM domain only 4)
- NKAPD1 (NKAP domain containing 1)
- NPHP4 (nephrocystin 4)
- PCLAF (PCNA clamp associated factor)
- NOS3 (nitric oxide synthase 3)
- GP6 (glycoprotein VI platelet)
- SMYD3 (SET and MYND domain containing 3)
- KAT7 (lysine acetyltransferase 7)
- PAX4 (paired box 4)
- ABCA4 (ATP binding cassette subfamily A member 4)
- ITPR1 (inositol 1,4,5-trisphosphate receptor type 1)
- PTGES (prostaglandin E synthase)
- ITGA4 (integrin subunit alpha 4)
- IFT122 (intraflagellar transport 122)
- CCNB2 (cyclin B2)
- COL4A3 (collagen type IV alpha 3 chain)
- EZH2 (enhancer of zeste 2 polycomb repressive complex 2 subunit)
- TXNRD2 (thioredoxin reductase 2)
- ERAL1 (Era like 12S mitochondrial rRNA chaperone 1)
- OAS1 (2'-5'-oligoadenylate synthetase 1)
- APOC4 (apolipoprotein C4)
- NUP93 (nucleoporin 93)
- MMP11 (matrix metallopeptidase 11)
- ID4 (inhibitor of DNA binding 4)
- ACVR1 (activin A receptor type 1)
- CDC42EP1 (CDC42 effector protein 1)
- EPS15 (epidermal growth factor receptor pathway substrate 15)
- ADCY2 (adenylate cyclase 2)
- XIST (X inactive specific transcript)
- FLJ42627 (uncharacterized LOC645644)
- HS3ST3A1 (heparan sulfate-glucosamine 3-sulfotransferase 3A1)
- ATXN10 (ataxin 10)
- C11orf71 (chromosome 11 open reading frame 71)
- TANK (TRAF family member associated NFKB activator)
- GPATCH1 (G-patch domain containing 1)
- LILRB3 (leukocyte immunoglobulin like receptor B3)
- BTF3P11 (basic transcription factor 3 pseudogene 11)
- IQSEC3 (IQ motif and Sec7 domain ArfGEF 3)
- ATP6V0E1 (ATPase H+ transporting V0 subunit e1)
- CCDC144A (coiled-coil domain containing 144A)
- CYP2W1 (cytochrome P450 family 2 subfamily W member 1)
- TRIM13 (tripartite motif containing 13)
- TLCD3A (TLC domain containing 3A)
- OSBPL7 (oxysterol binding protein like 7)
- GADD45B (growth arrest and DNA damage inducible beta)
- ECHDC2 (enoyl-CoA hydratase domain containing 2)
- ARHGAP19 (Rho GTPase activating protein 19)
- CAV2 (caveolin 2)
- TJAP1 (tight junction associated protein 1)
- PTK2B (protein tyrosine kinase 2 beta)
- GRN (granulin precursor)
- ASGR2 (asialoglycoprotein receptor 2)
- JUN (Jun proto-oncogene, AP-1 transcription factor subunit)
- PPARG (peroxisome proliferator activated receptor gamma)
- ZNF148 (zinc finger protein 148)
- MARK1 (microtubule affinity regulating kinase 1)
- ARHGAP22 (Rho GTPase activating protein 22)
- EHD2 (EH domain containing 2)
- HUNK (hormonally up-regulated Neu-associated kinase)
- SYDE1 (synapse defective Rho GTPase activating protein 1)
- IL27RA (interleukin 27 receptor subunit alpha)
- KIF5C (kinesin family member 5C)
- SLC5A6 (solute carrier family 5 member 6)
- KHDRBS3 (KH RNA binding domain containing, signal transduction associated 3)
- INO80B (INO80 complex subunit B)
- ZNF83 (zinc finger protein 83)
- CCL25 (C-C motif chemokine ligand 25)
- XK (X-linked Kx blood group antigen, Kell and VPS13A binding protein)
- BIRC2 (baculoviral IAP repeat containing 2)
- ADH5 (alcohol dehydrogenase 5 (class III), chi polypeptide)
- HBS1L (HBS1 like translational GTPase)
- ZC3H7B (zinc finger CCCH-type containing 7B)
- APC2 (APC regulator of Wnt signaling pathway 2)
- GHR (growth hormone receptor)
- PRY (PTPN13 like Y-linked)
- PATJ (PATJ crumbs cell polarity complex component)
- ETV2 (ETS variant transcription factor 2)
- CD44 (CD44 molecule (IN blood group))
- SORBS3 (sorbin and SH3 domain containing 3)
- SNCA (synuclein alpha)
- NRF1 (nuclear respiratory factor 1)
- SIRT3 (sirtuin 3)
- NOSIP (nitric oxide synthase interacting protein)
- MOCS2 (molybdenum cofactor synthesis 2)
- ZNF821 (zinc finger protein 821)
- ERG (ETS transcription factor ERG)
- CHRNA9 (cholinergic receptor nicotinic alpha 9 subunit)
- BRCA2 (BRCA2 DNA repair associated)
- C5 (complement C5)
- UGT8 (UDP glycosyltransferase 8)

Down-regulated or lower (57):
- ABCA5 (ATP binding cassette subfamily A member 5)
- ABCA6 (ATP binding cassette subfamily A member 6)
- ADM (adrenomedullin)
- ANKRD12 (ankyrin repeat domain 12)
- ANKRD2 (ankyrin repeat domain 2)
- ANXA5 (annexin A5)
- AP1S1 (adaptor related protein complex 1 subunit sigma 1)
- AP1S2 (adaptor related protein complex 1 subunit sigma 2)
- AQP1 (aquaporin 1 (Colton blood group))
- ARHGAP25 (Rho GTPase activating protein 25)
- ASB1 (ankyrin repeat and SOCS box containing 1)
- ATP6V1D (ATPase H+ transporting V1 subunit D)
- ATRN (attractin)
- BAHCC1 (BAH domain and coiled-coil containing 1)
- BCL7A (BAF chromatin remodeling complex subunit BCL7A)
- BID (BH3 interacting domain death agonist)
- BRCA2 (BRCA2 DNA repair associated)
- C6orf62 (chromosome 6 open reading frame 62)
- CACNA1I (calcium voltage-gated channel subunit alpha1 I)
- CASKIN2 (CASK interacting protein 2)
- CASP3 (caspase 3)
- CCDC33 (coiled-coil domain containing 33)
- CCL5 (C-C motif chemokine ligand 5)
- CCNF (cyclin F)
- CD164 (CD164 molecule)
- CD81 (CD81 molecule)
- CD86 (CD86 molecule)
- CDC14B (cell division cycle 14B)
- CHPF2 (chondroitin polymerizing factor 2)
- CLN3 (CLN3 lysosomal/endosomal transmembrane protein, battenin)
- COPZ1 (coat protein complex I subunit zeta 1)
- CPNE6 (copine 6)
- CYP2A7 (cytochrome P450 family 2 subfamily A member 7)
- DAXX (death domain associated protein)
- DLK2 (delta like non-canonical Notch ligand 2)
- DOCK6 (dedicator of cytokinesis 6)
- EED (embryonic ectoderm development)
- EGFR (epidermal growth factor receptor)
- EHD1 (EH domain containing 1)
- EIF1AX (eukaryotic translation initiation factor 1A X-linked)
- EML3 (EMAP like 3)
- FERMT2 (FERM domain containing kindlin 2)
- GADD45A (growth arrest and DNA damage inducible alpha)
- GFI1B (growth factor independent 1B transcriptional repressor)
- GNPDA1 (glucosamine-6-phosphate deaminase 1)
- GTF2E2 (general transcription factor IIE subunit 2)
- HLA-DMA (major histocompatibility complex, class II, DM alpha)
- HSPH1 (heat shock protein family H (Hsp110) member 1)
- MELK (maternal embryonic leucine zipper kinase)
- MYL9 (myosin light chain 9)
- NMT1 (N-myristoyltransferase 1)
- OXCT1 (3-oxoacid CoA-transferase 1)
- PHKB (phosphorylase kinase regulatory subunit beta)
- STAT5B (signal transducer and activator of transcription 5B)
- TFDP1 (transcription factor Dp-1)
- XBP1 (X-box binding protein 1)
- ZNF586 (zinc finger protein 586)

Set: CPC012 A549 6H-BRD-A51777634-10.0
